DALRD3
Homo sapiens, Harmonizome dataset LINCS L1000 CMAP CRISPR Knockout Consensus Signatures

DALR anticodon binding domain containing 3. The exact function of this gene is not known. It encodes a protein with a DALR anticodon binding domain similar to that of class Ia aminoacyl tRNA synthetases. This gene is located in a cluster of genes (with a complex sense-anti-sense genome architecture) on chromosome 3, and contains two micro RNA (miRNA) precursors (mir-425 and mir-191) in one of its introns. Preferential expression of this gene (the miRNAs and other genes in the cluster) in testis suggests a role of this gene in spermatogenesis (PMID:19906709). [provided by RefSeq, Feb 2013] (NCBI Entrez Gene Database, 55152)

Link: https://ncbi.nlm.nih.gov/gene/55152
Set type: gene perturbation
Association: gene-gene associations by differential expression of gene A following perturbation of gene B
Measurement: gene expression by L1000 assay

Increased expression (250):
DEGS1, NXN, XPO7, BCHE, WWC3, KANK2, SLIT2, LDOC1, STAT3, RBPMS, MATN2, KRT1, MYH10, STUB1, TFAP2C, NID2, ACADVL, NAV2, NVL, CHKB, PXDN, NUMA1, GSTA4, SPRY1, CNPY3,
EPN2, PMM2, SPON1, DSG1, P3H2, RAPSN, H2AX, SCNN1A, EXT1, KLK11, ADAMTS1, TACC2, HYOU1, DENND2B, COL9A2, PER1, NBPF10, AKR1B1, SPRY4, ALDH3A2, SDHAP1, ATP6V1D, HS2ST1, MMP2, RRBP1,
MPRIP, LAPTM4B, CBS, MTUS1, LGR4, RNF167, AURKB, ADGRA3, GTF3C1, UBR4, PRPF8, MEIS2, NINL, CXCL9, MPDZ, ACSL1, LAMC1, AOPEP, APMAP, DSC1, SVIL, GAB2, CTBP2, SDHA, KIF20A,
EGR3, FAM13A, PIEZO1, PLCB3, HMG20B, RETREG1, ARHGEF10, SFTPB, PSD3, TYRP1, DROSHA, NFIC, MLPH, CDC20, IGFBP2, NAV3, PAEP, SMTN, LSS, FOCAD, CD55, SMC1A, PTP4A3, MX1, LAMA4,
TCTA, KRT2, SEMA4D, CD320, HERC1, SC5D, IFITM3, FUT1, EXPH5, EPHB2, MAGED1, PAFAH1B1, NCAPD2, FGFR1, UBAP2L, CHST12, IMPA2, PSMD2, UBE4A, MLXIP, LCN2, ADGRG6, CDC42BPB, ICE1, HTATSF1,
FASN, MYO5C, PRUNE2, BTBD3, MYO1D, RGS5, ATP10B, SYNM, CD81, COL4A5, MYOF, LORICRIN, ADGRF5, SRPRA, DDX3X, CIT, ATP2B4, VPS72, GNAO1, IFT57, PLS3, DIP2C, HSPB1, TOP2B, NR3C1,
EXOC7, COL4A6, PTCH1, APPBP2, SLC25A11, NUCB1, GABRE, RAB8A, GNB5, BCAT2, INTS1, ADCY9, DDAH1, ARAP1, TNS1, ANKRD11, COL6A1, CASP10, MICAL3, FANCL, IARS2, ABCA2, PLAT, HOXD1, FOSB,
MLEC, NID1, ZNF274, NCOR2, SLC35E2B, NCOR1, SEMA3C, ACAD8, ABCC10, IL13RA2, CWH43, ADAR, SMARCA4, GAS6, SLC4A2, RAB40B, MICU2, PCGF2, SRSF11, TNFRSF10B, PKD2, KCNK3, TRIM28, GAL, SPG7,
GNA11, AGRN, SPON2, LIMCH1, BEX3, CENPE, PIN1, BRD4, STON1, TLCD3A, EFNA5, KIF1B, CENPF, CPM, TOP2A, BUB1B, CDC25B, AMOTL2, OS9, ZZEF1, KDM1A, MAPK8IP3, RPL10, PIAS3, ME3,
UGT2B17, TRIB3, DYNC1H1, NOTCH2, SDC3, TES, GBP1, IGF2R, TSC2, CALML5, PTPN3, SLC46A3, EIF4G3, EIF3B, DLGAP5, LAMB1, INTS3, HNRNPH1, CDSN, SKIC2, PBX3, OGDH, TENT4A, ERBB2, PKD1

Decreased expression (250):
S100P, KRT19, CSTA, LTF, F3, DKK1, FXYD3, RRS1, NPY1R, IL1RN, TM4SF1, SPRR3, KRT23, ANXA1, SERPINA1, PHLDA1, FABP5, ADIRF, TSPAN1, TCN1, EPCAM, MT1G, GABRP, BEX1, KRT5,
GATM, MT1F, TNFSF10, ZNF652, SPINK1, SAT1, MT1H, NTRK2, TACSTD2, ACTA2, CALB1, AGTR1, KRT13, H2BC5, MUC5AC, RNF128, MT1E, CPA3, ADO, LYZ, POSTN, HK2, GPX2, RBM34, CD59,
GPRC5A, FKBP1B, MSMB, SLC2A10, IFI27, MT1X, RPA3, ID1, SERPINB2, PPBP, CFD, NPIPB3, ANXA2P2, SLC15A2, LINC00623, SOX9, EIF5A, HSD17B2, EMP1, TFPI, STXBP2, PNO1, GLUL, SLC16A1, STATH,
SSR3, IL17RB, SERPINA5, MT1HL1, MS4A1, S100A2, CEACAM1, TNFAIP6, GUSBP3, FABP4, AK4, PLEKHF2, MYBPC1, CXCL12, SERPINA3, EIF5, NME5, BCL2A1, DAXX, AGT, NGRN, DNAJC15, DNAJB9, ANXA5, CAMK2N1,
ACYP2, MRPS33, TSPAN8, CNOT4, F5, AKAP12, NFATC3, CLU, AOC1, AQP3, C1orf54, GALNT3, PLIN2, MT1M, GLUD2, PCOLCE2, MMD, SERPINB5, S100A9, ELF1, S100A10, RPS26, H2AC8, NDRG2, LMO2,
SLC6A14, REL, EIF2S3, GSTO1, SLC4A4, ANXA10, KRT6A, PTHLH, HSPD1, BEX4, HSPA1A, FST, PPA1, NDUFB5, CASP2, CYB5A, ADM, KRT17, HSBP1, CEACAM6, FGF13, ADH5, CLC, BMP7, MYBL1,
CD36, RALB, DRC9, ALB, CXCL8, HMGCS2, HILPDA, ANXA2, MAFF, APOM, SLC35G2, FRZB, UGT2B28, PPM1H, FEM1C, GPM6B, TESC, VAMP8, ARPC3, PAH, PRR4, CD52, PITX1, BAMBI, CLDN8,
BTG1, CYB5R4, NMD3, RGS13, RAB8B, PAN2, P2RX5, DNAJC12, CCNG2, H2AC6, CCDC91, PTPRN2, KCNJ16, ZNF165, HNMT, GOLT1B, MBD2, SNRPG, NRBF2, SLC30A1, RIPOR2, CHMP1B, PSCA, TAGLN2, INHBA,
TM4SF4, SDC4, SH3BGR, B4GALT4, AZGP1, HINT1, DUSP3, GADD45B, NCOA4, ADD3, ISG20, SSBP1, DMAC2L, TANK, MPO, CNR1, AKR1C3, DDIT3, QDPR, NMRK1, PITX3, TAF12, MARCKS, TRMT2B, RPL26L1,
GATC, APOH, PSMA7, COPS5, RIPK2, RNF7, PEG3, GLUD1, FDX1, FAM107A, TRIM29, PFDN5, RPS27L, TNNT1, MAP1LC3B, TFDP1, PPP1R16B, GUCY2C, GTF2H2B, ME2, SLC12A1, RAP1B, TGFA, FGFR3, TBL1XR1
